TAAR1 knockdown 96h HT29
Homo sapiens, Enrichr library L1000 Kinase and GPCR Perturbations

Set type: genes differentially expressed after knockdown, knockout, mutation or overexpression of the named gene
Resource: https://clue.io/

Up-regulated or higher (300):
ABCA2 ABCB11 ABCC9 ABCD4 ABR ACADL ACADSB ACSBG2 ACSM1 ADAM20 ADGRB2 AK2 AKAP3 ALCAM ALDH1L1 ALG13 ANKFY1 ANKMY1 AP1G2 APCS ARL14 ASCC2 ATG14 ATOH1 BEAN1
BEGAIN BRWD1 CA8 CACNA1D CACNG5 CAMKK2 CAPN11 CCDC81 CCT8 CD4 CDADC1 CDK10 CDKN2A CDX2 CEP131 CKLF CLBA1 CLEC4E CLK2 CLMN CNTN5 COL7A1 COX10 CSNK1D CTIF
CUL1 CUL7 CYP2F1 DDX52 DIAPH2-AS1 DIAPH3 DLL3 DNA2 DNAAF8 DNAJC11 DOC2A DPH5 EBI3 ECSIT EEF1A1 EIF2D ELK1 ELOA EN2 F13B FAAP100 FAM120A FAM162A FAM204A FASLG
FBLN2 FBXO4 FERRY3 FGF7 FKBP15 FOSL2 FRK GAR1 GCM1 GDAP1L1 GIMAP4 GLP1R GLP2R GM2A GNG12 GNG7 GON4L GP6 GPR65 GSE1 GSTCD GSTM4 GTF3C2 GTPBP1 H1-3
H2AC13 H2AC17 H2AC25 H2BC11 H2BC15 H3C2 H3C7 HAND1 HAUS5 HCLS1 HDAC11 HECW1 HEMK1 HLCS HMGN5 HNF1B HNRNPAB HOXC11 HPCAL1 HPF1 HSP90AA1 HUWE1 IFI16 IFNA21 IL18RAP
IL5 INO80B INTS11 IQSEC3 IRAK3 ITGA2B ITGAX KCNA4 KCNMB4 KHNYN KIR3DX1 KLHL12 KLHL36 KMT2D KSR1 LAMA1 LAS1L LOC440792 LOC441204 LONP1 LTB4R LUZP2 MARCHF8 MASP2 MCF2
MED7 MMS19 MMUT MOAP1 MRPS30 MRTFA MS4A5 MTERF1 MTMR12 MTSS2 MUTYH MYCNOS NAA50 NDST1 NDUFB6 NKIRAS2 NKX3-2 NOP16 NPC1L1 NPY4R NT5M NUDT13 NUP133 OAS1 OGDH
OR7C1 PARP16 PARVB PDAP1 PDPK1 PF4 PFKFB4 PHIP PIDD1 PIN4 PISD PKMYT1 PLCB2 PLD2 PLEKHJ1 PLPP2 PLXND1 PMVK POF1B POGZ POLI POLR2J POLR3B POP4 PPP2R2D
PPRC1 PRDX6 PREB PRKAR2B PRMT2IP PRPF19 PRPS1L1 PRY PSAP PTGDR PTTG1IP PUS3 PUS7 PYHIN1 RBFA RBM19 RNASE4 RNF122 RO60 RPA4 RPL13 RPL18 RPL19 RPL3 RPL7A
RPLP0 RPS18 RPS21 RPS27 RPS3 RPS6KA5 RTCB RTEL1 SCAF4 SCAMP3 SDHC SEPHS2 SETD4 SFT2D2 SFTPA2 SGK2 SIGLEC7 SIKE1 SIRT6 SLC12A4 SLC25A28 SLC4A5 SLC7A10 SLC8B1 SMIM2
SPCS3 ST3GAL4 STAM2 STK3 STRN STYK1 TAS2R14 TBC1D31 TBX2 TBX6 TEC TECTA TFAP4 THOC1 TMCO6 TMEM186 TMEM63A TMPRSS2 TNFRSF9 TNFSF10 TPK1 TRAPPC11 TRAPPC6A TRMO TSC2
TTBK2 TTC4 TTPA TVP23B TXLNG TYW2 VAMP4 VARS1 VAV1 VNN1 VPS8 WDR25 WWOX XRCC4 YIF1B YIPF6 ZNF155 ZNF225 ZNF254 ZNF276 ZNF480 ZNF518A ZNF667 ZNRD2 ZPBP

Down-regulated or lower (300):
ABCA4, ADGRB1, ADRB1, AGAP2, AIMP2, AKAP6, AKAP9, ALPI, ANKS1B, APC, APC2, ARMC7, BLK, BMP5, BMP8A, BRAF, BRF1, C1orf50, CACNG4, CAMK2A, CAMK2B, CASR, CCDC121, CD44, CDC14A,
CDC37L1, CDK5RAP1, CEBPB, CEP43, CHRNA9, CHST8, CLUHP3, CNGB3, CNTFR, COBLL1, COL13A1, COL6A2, CPLANE2, CRYGB, CRYGC, CSNK1A1, CSPG5, CTNNBL1, CYRIA, CYTH3, DGKG, DGKI, DIO1, DKFZP434A062, DLGAP2,
DMP1, DNAAF11, DNMT3L, DRD2, DSC3, E2F8, EFCAB6, EGOT, EIF5A2, ELMO2, EP300, EPHA3, EPHA5, ERC2, ERCC1, ESYT1, ETV2, FAM13C, FBXO24, FKRP, FNDC8, FOLH1B, FOXF1, FOXL1, FRMD8,
FRS3, FSCN2, GABRR2, GALR1, GALR2, GARNL3, GFRA2, GIPR, GLTP, GMEB1, GNAS, GPR22, GPR25, GRIN2C, GRIN2D, GRK2, GRM7, GRTP1, GSTT4, H2BC14, H3-4, H3C3, HAAO, HLA-DRB6, HNF4A,
HNRNPA3, HOOK1, HOXA3, HOXB3, HRC, HTN1, HTR3A, HTR6, HTR7P1, HUS1, HYDIN, IFNA2, IFNA6, IGHG1, IL19, IL2, IL22, INHBB, INPP5J, INTS14, IQCH, JAK3, JPT2, KCNA2, KCNAB1,
KCNAB3, KCNC3, KCNJ6, KCNV2, KIAA0408, KIF13A, KPLCE, KPNA5, KRT19P2, KRT37, KRT84, LARGE1, LARP1, LBH, LEFTY2, LGALS14, LIM2, LIMK1, LMTK2, LMX1B, LOC100131510, LOC100506571, LOC400084, LRRC20, LRRC49,
MAGEA10, MAGEA11, MAPK8IP3, MBOAT7, MED25, MED28, MEPE, METTL16, MGMT, MLLT10, MMP16, MMRN1, MRPL49, MRPS16, MTHFR, MXD3, MYCN, MYD88, MYO7B, NCOA3, NDFIP1, NECTIN1, NEU2, NIPAL3, NKAIN1,
NLGN3, NOP14-AS1, NPFF, NPHP1, NPTX1, NR2C1, NRXN2, NSD2, NSDHL, NTN3, OGFOD3, OPCML, OPHN1, OR7E156P, OSBP, P2RY2, PAH, PBOV1, PBX2, PCDHA3, PCNT, PDC, PIK3C2A, PITPNM1, PLA2G3,
PLAGL2, PLSCR3, POPDC2, POU2F2, PPP1CB, PPP4R4, PRDM16, PRKAA2, PRUNE1, PTPN21, PURG, PYGO1, RAB6A, RABL6, RAMP3, RCAN3, RCE1, RCOR3, RECQL4, REEP5, REM1, RGS7, RITA1, RPLP1, RPS12,
RPS2P45, RRN3, SAFB2, SCAMP4, SCGB1D1, SCN7A, SEMA3F, SHH, SIRT5, SIX5, SLC22A14, SLC35D1, SLITRK2, SLURP1, SMARCD3, SMG6, SNTA1, SNTB2, SOAT2, SPATS2, SPIN1, SPN, SPPL2B, SPRY4, SPTSSA,
SREK1, SSX5, STK4, TADA3, TAF11, TAF1A, TBL1Y, TBR1, TBX4, TES, TEX12, TEX13A, THAP9, THSD4, TIA1, TLL2, TMEM223, TMEM41B, TNIP2, TOR4A, TP53, TSSK1B, TSSK2, TUBA1B, TUBB1,
TUBGCP4, UBA6, UBE2B, UBE2D2, UBE2W, UBFD1, UCHL3, UNC5C, UTF1, VPS33A, WSB2, YES1, ZBED8, ZBTB7A, ZCCHC4, ZFTA, ZIC4, ZKSCAN5, ZNF234, ZNF253, ZNF3, ZNF471, ZNF484, ZNF835, ZSCAN26
